CPC006 SW948 6H-qs 11-10.0
Homo sapiens, Enrichr library LINCS L1000 Chem Pert

Set type: genes differentially expressed after treatment with a drug or compound
Resource: https://clue.io/

Up-regulated or higher (72):
AASS ABCA4 ACTL7A ALMS1 ALOX5AP ANKRA2 AP1M2 APBA1 APOE ARHGAP28 ARHGEF3 ARIH1 ASAP2 BBS4 BMP10 BNIP3 BTD C1orf35 CARMIL1 CCND1 CD86 CILP COLGALT2 COPZ2 CPN2
CSK CTSL DDX28 DECR2 DKK3 DMWD DTX2 EPOR EPS15 EXT1 FASTKD5 FBXW10B HNRNPA3 HSPG2 HUS1 IFI44 IGHM IGHMBP2 IL16 IL22RA1 ING1 ITCH ITGA8 ITGB1BP1 JPT2
KCNK5 L1CAM MYO10 NEU2 NPAS2 PATJ PAX8 PIGF PLIN3 PPFIBP2 PPIA PPIC PRDM5 PRKD3 PRPF4 PWP1 SH3BP5 SMC3 SYNRG TGFBR2 TM9SF2 UBR7

Down-regulated or lower (32):
- ADAMTS2 (ADAM metallopeptidase with thrombospondin type 1 motif 2)
- ADGRB3 (adhesion G protein-coupled receptor B3)
- ALDH18A1 (aldehyde dehydrogenase 18 family member A1)
- AMZ2 (archaelysin family metallopeptidase 2)
- AP3S2 (adaptor related protein complex 3 subunit sigma 2)
- ASIC1 (acid sensing ion channel subunit 1)
- B4GALT1 (beta-1,4-galactosyltransferase 1)
- BAIAP3 (BAI1 associated protein 3)
- BCAT1 (branched chain amino acid transaminase 1)
- BMP1 (bone morphogenetic protein 1)
- BTBD7 (BTB domain containing 7)
- C6orf62 (chromosome 6 open reading frame 62)
- CAPNS1 (calpain small subunit 1)
- CASP6 (caspase 6)
- CCHCR1 (coiled-coil alpha-helical rod protein 1)
- CDKN1A (cyclin dependent kinase inhibitor 1A)
- CHI3L1 (chitinase 3 like 1)
- CIB2 (calcium and integrin binding family member 2)
- CREBBP (CREB binding lysine acetyltransferase)
- DDX17 (DEAD-box helicase 17)
- DPY19L2P2 (DPY19L2 pseudogene 2)
- EID1 (EP300 interacting inhibitor of differentiation 1)
- ERBB3 (erb-b2 receptor tyrosine kinase 3)
- FEZ2 (fasciculation and elongation protein zeta 2)
- GOLPH3L (golgi phosphoprotein 3 like)
- GPATCH8 (G-patch domain containing 8)
- HNRNPL (heterogeneous nuclear ribonucleoprotein L)
- HRH3 (histamine receptor H3)
- KNOP1 (lysine rich nucleolar protein 1)
- OXA1L (OXA1L mitochondrial inner membrane insertase)
- RACK1 (receptor for activated C kinase 1)
- STXBP2 (syntaxin binding protein 2)
